Organism: Homo sapiens
Source: Enrichr library LINCS L1000 CRISPR KO Consensus Sigs
Set type: genes differentially expressed after knockdown, knockout, mutation or overexpression of the named gene
Resource: https://maayanlab.cloud/sigcom-lincs/#/Download

Up-regulated or higher (246):
ABHD10, ACP6, ADCY3, AHI1, AKAP7, AKR7A2, ALDH1A2, ALDH5A1, AMACR, AMD1, ANXA3, ANXA6, APOBEC3B, AQP4, ARPC5, ASF1A, ASXL2, ATP8A1, ATXN1, BASP1, BCL11A, BCL2A1, BIRC5, CALML4, CAMK2N1,
CAPRIN1, CCNA2, CD2, CD48, CD69, CD83, CDC42EP4, CEP55, CETN2, CKB, COG7, COL4A6, COMMD10, COQ2, CPA3, CPOX, CRIPT, CRYZL1, CSGALNACT1, CST7, CSTA, CTSB, CUL4B, CXCL13, CYFIP1,
DCK, DDHD2, DIO2, DIRAS3, DLGAP5, DNAJC9, DONSON, DRC9, DUSP1, DUSP2, EAF2, ECI2, EIF1AY, ELAVL1, ENO1, ENO2, EXOC5, EXTL2, FBXO11, FBXW2, FERMT1, FGFR3, FOCAD, GALNT12, GDI2,
GINS2, GJA1, GLO1, GLUL, GNPTAB, GPHN, GPM6A, GREB1, GYPC, GZMK, HAUS4, HBB, HDHD5, HMGB3, HOPX, HOXB13, HPF1, HPGD, HS2ST1, ID1, IL27RA, ITGAE, ITGB3BP, JPT2, KCNN4,
KIF20A, KRCC1, KRT13, KRT19, LIG1, LMO4, LRBA, LTA4H, LTBP1, MAD2L1, MAGEA3, MAGEA6, MAGEB2, MAP3K5, MAP7, MAPK1, MARCKS, MARCKSL1, MBOAT7, MCM6, METRN, MMP1, MMP12, MNS1, MRTFB,
MS4A3, MSLN, MSMB, MSX1, MYB, MYCL, NBL1, NCAPD3, NEK2, NIPSNAP2, NME4, NPR3, NPY, NR2F1, NT5DC2, NTS, NUCKS1, NUDT21, NUP37, NUSAP1, OLR1, PAICS, PBX1, PCNA, PCYOX1L,
PDE4B, PDE4D, PGD, PLAC8, PLCB1, PLPP3, POLE2, PPID, PRAME, PRC1, PRF1, PRKAG1, PRKCA, PRKCB, PRKCQ, PRKD3, PRMT1, PRSS21, PSIP1, PSMD10, PTCH1, PTTG1, RACGAP1, RANBP1, RARRES1,
RBBP4, RFC2, RGCC, RGS1, RHOA, RNF14, RNGTT, RPA2, RPL35, RPS5, SAXO6, SCAMP1, SCGB1A1, SDHAF3, SERBP1, SET, SFTPA2, SFTPB, SFTPC, SFTPD, SIAH2, SIRT3, SLC14A1, SLC15A2, SLC16A1,
SLC1A3, SLC22A4, SLC27A2, SLC2A5, SLC5A6, SMC2, SNRPB, SORD, SPA17, SPARC, SPINT2, SPON1, SRD5A1, SRP72, SRSF1, STAR, SUB1, TAF9B, TBL1X, TCN1, TDP1, TFEC, TGM2, THAP12, THYN1,
TIA1, TMEM14A, TMEM158, TMEM168, TMEM230, TMEM38B, TMX1, TOP2A, TRIP13, TSPAN6, TTC3, TUBB, TYMS, UBE2M, UBE2S, UNC119B, UNC13B, VBP1, WNT5A, WSB2, ZNF189

Down-regulated or lower (240):
GATM, UPP1, HTRA1, IFI44L, KRAS, SQSTM1, SLC29A1, RNASE1, CFH, JUND, MT1G, ASS1, ADAMTS5, IFIT1, SGCE, MAFB, AOX1, THBS2, VPS4B, GPRC5B, PPP1R1A, OLFML2A, GPRC5A, ECM1, MAFG,
AHNAK2, TUBB2B, DOCK9, MFAP5, FRZB, FLRT3, ENAH, DNAJA3, SERPINA5, AKR1B10, PRR13, MT1HL1, ELF4, IGFBP5, PTP4A3, NPY1R, LGALS4, MVP, CLEC3B, SLC2A6, COL14A1, TUBB2A, CHAC1, WSB1, TGFBR3,
RRAGD, TGFBI, RTN2, TCIRG1, TUBA4A, G0S2, IL32, TPD52, RGS5, GAL, LCN2, PELI1, WASL, THBD, DCN, IFI27, SLC20A1, TBCB, CRP, RND3, FGL1, QPRT, ADGRF5, CXCL14, TM4SF4,
EPHX1, EFHD1, CDKN1A, LY6E, ZFPM2, PLIN1, ALDOB, MBP, ADH1B, SCGB2A1, ACKR3, CRABP1, PPP1R3C, STAB1, PLK2, STC2, THBS1, PLIN2, SERPING1, IFI6, MGLL, RABGGTB, PDGFRL, MT2A, RGL1,
DCLK1, PPL, ATF3, GTPBP2, SNAI2, BEX4, PEG10, RABAC1, ZNF423, HMOX1, ZIC1, CFB, HSPB1, CRYAB, HSD17B2, EEF1A2, GPC3, RBP4, KLK5, ACTN4, PBX3, SCGB2A2, AZGP1, FGB, ITIH5,
PLEKHA5, RAP1GAP2, CAP2, CYB5A, ARMCX1, UCP2, CDV3, PPDPF, ABCA8, ANK2, NUDT9, PLA2G2A, ADRA2A, SUPV3L1, CA2, BMP2, TMBIM1, IFIT3, GAREM1, ASPN, AGTR1, TSC22D2, CXCL12, MT1F, PYCARD,
TRIM22, HSPA6, TBC1D9, ELK3, RHBDF1, MT1E, SDCBP, PLXNB2, EPB41L3, ITM2B, PDGFD, SCG5, MINK1, AMOTL2, MT1H, SCUBE2, RET, ADIRF, FIS1, RFTN1, TFPI2, GPX3, PLAAT3, CEBPB, FABP4,
SMAD3, AKR1C1, ANKRD11, SLC38A1, THBS4, PRKCI, CYP1B1, HSPB8, LRRFIP1, IL6, C3, CTSD, ZNF91, LGALS3BP, MX2, NPTX2, CLIC5, HSPA1A, CP, TM4SF1, HMGCS1, IFIT2, BRD4, MCAM, ARHGAP29,
PDZK1IP1, RELN, PLEKHM1, SST, WDR7, LBP, KLF2, ADIPOQ, RGS16, KRT23, RRS1, SCGB1D2, IGF1R, ALB, FBXW12, TWIST1, CD36, CLU, DDX21, PPP2R3A, CLTB, ADGRG2, CFI, ANGPTL2, ENPP1,
FAM110B, CTSA, CSRP2, RPS27L, SLC12A2, SSBP2, SH3BGRL3, KDM5A, ISG15, MX1, MT1X, GADD45A, MDK, EPHA2, SPINK1

Set: DSCR3
